# RXRA knockdown 96h HA1E

Organism: Homo sapiens
Source: Enrichr library L1000 Kinase and GPCR Perturbations
Set type: genes differentially expressed after knockdown, knockout, mutation or overexpression of the named gene
Resource: https://clue.io/

Up-regulated or higher (300):
ACKR2, ACOT11, ADCY1, ADCYAP1R1, AGAP2, AKAP6, ANKRD26, AP3S2, APC, APC2, ASCL3, ATP1B2, ATXN7L1, B3GALT1, B9D2, BAG4, BBS9, BCL2, BET1L, BRD7P3, BTN2A3P, BTNL3, BTRC, CA5BP1, CACNA1G,
CACNA1I, CACNG1, CACNG5, CADM4, CBX2, CCDC30, CCDC33, CCDC82, CCL25, CCP110, CDH20, CDHR5, CDK20, CDK5R1, CDX2, CELF1, CFAP43, CFAP74, CHP2, CHRNE, CHST5, CLK3, CNNM2, CNOT4, CNTN2,
CRX, CRY2, CSPP1, CST8, CSTA, CXCR6, DCAKD, DENND1A, DHX34, DLK2, DLX4, DNAH17, DNAH6, DNAH9, DNAI4, DNAJC16, DPF3, DRD4, DSCAM, DTNA, DUSP9, DYRK1B, EDA, EFR3B, EGFR,
EIF4EBP2, EIF5, ENTPD7, EPHA5, ERC2-IT1, EVI5, FAM168A, FAM182B, FASLG, FBXL14, FBXO42, FCAR, FN3K, FXR1, GAREM1, GDAP2, GDPD2, GFOD3P, GGTLC2, GLE1, GLP1R, GMEB2, GMNN, GPR157, GPR37L1,
GPR50, GPR75, GREB1, GUCA2A, HAP1, HCAR3, HCG4, HCG4B, HCN2, HIC2, HIF3A, HIPK2, HNF4A, HS6ST1, HTR6, HTR7P1, HUNK, HUWE1, HYDIN, IFNA17, IFNA21, IGH, IKZF4, IL13RA1, KAZN,
KCNA2, KCNC1, KCNIP1, KCNJ10, KCNJ14, KDM4A, KIAA0319, KIAA0485, KIAA0513, KIAA1549L, KIF25-AS1, KLHL20, KRT38, LINC03124, LOC145678, LOC157562, LOC92249, LUC7L2, MAP1A, MAP2K5, MAPK4, MAU2, MC1R, MC2R, MCF2,
MCF2L, MECP2, MGAT3, MGC2752, MKRN7P, MOGAT2, MPPED1, MSI1, MTF1, MTHFSD, MTOR, MUTYH, MYH15, NAALADL1, NEUROG3, NFE2L2, NHLH2, NMT1, NOS1, NPFF, NPHP4, NPHS1, NR5A1, NRF1, NTN3,
NTSR1, OPRL1, OR1F2P, OR2H2, OR7A17, OR7C1, OR7C2, PACC1, PAK1, PCDHB1, PCDHGC3, PCNX2, PDE11A, PDE4DIP, PDE7B, PDPK1, PHF20L1, PHLPP2, PIDD1, PIWIL2, PLAAT2, PLEKHA6, PLEKHG6, POFUT2, POLH,
PPP4R4, PRDM8, PRELID3A, PRKCQ, PRRC2B, PSG11, PSKH1, PTAFR, PVT1, PXN, QSER1, RADX, RASGRF1, RBM34, RGS6, RNF40, RNF8, ROM1, RPL28, RPL7, RPS28, RRH, RRP12, RUBCN, S1PR2,
SAGE1, SART3, SCAMP5, SCN10A, SDHB, SEC63, SENP5, SERPINA3, SIRPB1, SLC12A3, SLC22A17, SLC26A1, SLC52A1, SLC5A7, SLC6A2, SLC6A9, SLC9A7, SLC9A8, SLITRK2, SMIM2, SNX13, SPACA9, SPRED2, SRGAP3, SSRP1,
SSTR3, SYN3, SYT5, TAOK2, TAS2R14, TBX1, TBX10, TCP10L3, TET3, TEX15, THRA, TMEM8B, TMLHE, TNFRSF10D, TNPO3, TNR, TP63, TRBV10-2, TREH, TREM1, TRIM3, TRIM62, TRPA1, TRPC7, TRPM6,
TSC22D3, TSPY1, UBE3A, UBXN7, ULBP1, UST, VAV2, VPS53, WDR55, WDTC1, WNT2B, WRNIP1, YY1AP1, ZBTB40, ZFHX2, ZKSCAN5, ZNF227, ZNF3, ZNF324, ZNF343, ZNF500, ZNF586, ZNF614, ZNF79, ZZEF1

Down-regulated or lower (300):
ABCB8 ACO1 ACTG1 ACTR10 ADAM12 ADAM15 ADAMTSL4 ADM2 AKAP10 AKAP4 AKAP5 AKT1 ALG12 ANKMY1 AP1B1 AP1G2 AP5S1 APEH ARHGEF38 ASMT ATP5F1C ATP9B BACH1 BCKDK BIRC5
BLVRA BRD1 BTBD7 BUB1 C11orf68 C5AR2 CAAP1 CALD1 CAPN10 CAPN11 CASP4 CCDC144A CCN1 CCNB1 CCNE2 CD47 CDC23 CDC25B CDC73 CDK7 CEP135 CGGBP1 CHAF1B CHD5 CHKB
CHRNA6 CLASP2 CLTA CNOT9 CNPY3 COL4A3 COL8A1 COLQ COPE CPAP CRYBA4 CSRP1 CYCS CYRIB DECR2 DIO3 DNM1L DRG1 DRG2 DSCR4 DUS2 EIF4E ENSA ERICH1 EXOC6B
EXOG EXOSC9 F10 FAABTP FAAP100 FAHD2A FAM66D FAM76A FANCA FBXL5 FBXO24 FCER2 FGF23 FGF3 FGF6 FGL1 FHIP2B FSTL1 FSTL3 FZR1 GALK1 GALR1 GJA1 GLRX3 GNAS
GPR27 GPT GRHPR GRM8 GUCA1B GUCY1A2 GUK1 H2AC4 H3-4 HACL2 HJURP HMGCS1 HMGXB4 HMOX2 HPS6 HR HSPB1 HUS1 IBA57 IBTK IGHG1 INF2 INTS15 INTS7 INVS
ITSN1 KCNK13 KIAA0586 KRT33A KRT33B LAT2 LIMK1 LIMS2 LINC00328 LMF2 LOC100506571 LSM14A LSS LTF MAP7D3 MBL1P MCMBP MCRS1 MED16 MED4 MIF MLST8 MOS MRE11 MRPL44
MRPL9 MSH6 MTNR1B MUS81 MVK MYCNOS MYL9 N4BP2L2-IT2 NACA2 NAGLU NCAPH NCAPH2 NCLN NCOR1 NEURL1 NF2 NFYB NOL12 NPPB NPRL3 NSL1 NT5C NUBP2 NUP160 NUP188
NUP54 OAZ3 ONECUT1 OXSR1 PARPBP PAX5 PCBD1 PDE1C PDLIM7 PFDN1 PIGC PIGL PIGO PKD2L2 PLK4 PMF1 POLR2I POLR3F PPCS PPEF2 PPIA PPP4R1 PRDM5 PRM1 PRORP
PRPS1L1 PRR14L PSMC3IP PSMD8 PSME1 PTPN12 PXDN PYGO1 RAB4B RABGGTA RARB RBMS2 RFC2 RHOT2 RIF1 RNF31 RPL23AP53 RPL27 RPL30 RPS16 RPSA RRP7A RTEL1 RUNX1 RXYLT1
SBF1 SCN5A SCN8A SETD4 SFI1 SGSM3 SHMT1 SHOX SIPA1 SLC11A1 SLC25A30 SLC49A3 SLC6A7 SMARCB1 SNRNP27 SNX2 SRSF2 STK3 STUB1 STX17 SUMO4 SUZ12 TADA2A TADA3 TAF4
TARBP2 TBCB TBL3 TCF3 TEFM TFIP11 THOC5 TIMELESS TIMM17B TINF2 TMC6 TMEM11 TMEM147 TMEM70 TMSB10 TOP3B TPI1 TPM1 TRGV5 TSPAN2 TTC12 TTC19 TTLL12 TUBA3C TUBB6
TUBG2 TWF2 UBE2D3 UBE2K UROS USP22 USP32 VEZT VRK1 WASHC4 WDR62 WIPI2 WRAP53 XPNPEP3 XRCC6 YARS2 YTHDC2 ZMAT5 ZMYM5 ZNF174 ZNF207 ZNF287 ZNF506 ZSCAN12 ZSCAN2
